PNU-0293363
Homo sapiens, DSigDB

Evidence: expression signature from Connectivity Map microarrays

Down in MCF7 cells (50):
ABHD11, AOPEP, AP1S1, APH1A, ATF5, BAX, BCL7A, BCLAF1, BMS1, CDC20, CDC25C, CENPE, DCAF7, GABPB1-IT1, GATAD2A, GTSE1, H1-3, HIRA, HNRNPDL, KAZALD1, KIF20A, KIFC1, LINC00115, LMNB1, LOC100287590,
LOC441155, MCL1, MDC1, MKRN1, MZT2B, NCALD, NFAT5, PLAC8, PPP3R1, PSRC1, RAD23B, RCC1, SCARNA16, SLC39A7, SLC7A6, SMG7, SNAPC4, SNHG20, SNHG3, SNORA73A, SOX4, TBL1X, TRAPPC12, USP10, ZC3H11A

Up in MCF7 cells (255):
TPGS2, PAWR, ACLY, ZNF148, RFC3, NPRL3, ARF1, PARD3, SEC23A, GAPDH, XBP1, CYB5B, DDOST, RRM1, RBM5, PSMC3, KDELR3, RHOBTB3, RAB14, TCAF1, CHRNA5, DCTD, CA12, PGK1, P4HB,
NBPF11, PAPOLA, CALM3, FOXO3B, PKP3, HNRNPC, CCNE2, CLDND1, NOTCH2, ALDH18A1, SGPP1, MPDU1, PTPN12, RDX, ATP6V1A, RAB5C, NBPF7P, SENP3-EIF4A1, NBPF12, CRK, GANAB, DNASE2, FH, RBFOX2, URI1,
ATP6AP2, POLR2J4, TKT, FKBP10, GNL3L, SNORD14C, IL13RA1, MARCHF7, ITPR3, DIMT1, PA2G4, SAFB, EIF5A, DHCR7, CLK3, CALU, TMEM135, EIF1AX, TPD52, NBPF8, MCM4, SLC39A8, PICALM, SPCS2, HSPA8,
LAPTM4B, PRP4K, CASK, CAPN7, PTPN11, PRKAR1A, RNFT1, ZFYVE21, ORC5, PRPF40A, PTBP1, NFYC, SQLE, FUS, RHOC, HNRNPH1, CCZ1, EIF2S1, NNT, TMCO1, DERL1, DHX15, B2M, LAMP1, SRSF1,
PRPF4, AIDA, TMED2, YWHAZ, U2AF2, HMOX2, COPS8, TNFRSF12A, GDE1, BAG2, NBPF9, PI4KB, CDK16, UBE2L3, SDHC, PLPBP, YIPF5, MAP3K7, UBE2H, APLP2, APP, HSPD1, TRRAP, FOXO3, CUL1,
TAGLN2, LOC100505991, GTF3C2, CDC37, TBC1D3P1-DHX40P1, TSPAN4, ATG5, CALM2, POLR2E, HNRNPF, ATP6V1C1, CDC6, PTK2, NBPF10, ARPC4, NFATC3, DNAJB6, NSD2, ATP2C1, FLII, ZMAT3, ARPP19, GLE1, IFNGR1, CCZ1B,
MLLT10, GPHN, MUC1, HSP90AB1, SNORD14D, DVL3, WARS1, ERG28, HPCAL1, PGD, NBPF15, AIP, PGRMC1, TPM1, GOLGA8B, RELA, UBE2N, VAMP3, RBBP4, ACTB, MED6, PRUNE1, SIAH2, TMEM230, GLUD2,
POGK, RPS6KB1, PRKCH, AKAP1, HMG20B, BRIP1, TANK, STIP1, MAP2K2, SNX3, RRAS2, MED13L, MBTPS1, USP46, NAPA, SLC29A1, NMD3, MSH2, RAB1A, PDAP1, ACTR2, YWHAE, TPD52L1, MECP2, POLR2J3,
MGAT4B, FEN1, GDI2, PPIF, SH3GLB2, CLIP1, DLG1, KDELR1, H2BC12L, NCK1, TFDP1, PLP2, PRKDC, FTL, ILF3, CLPTM1, WDR1, GYG1, GET3, PSAP, SMARCA4, RANBP9, PIGC, CLDN3, CAT,
MAZ, UPK3BL1, CDYL, TP53, YBX1, ENO1, MIR3620, MSH6, RPA1, TFAP2C, KLF4, DEGS1, POLR2J2, COMMD10, DAZAP2, WASHC4, NBPF14, CALM1, LSM4, VDAC1, NCOA3, CRIP2, GOLGA8A, TUBD1, PRKAB1,
MIR4745, CAPRIN1, FNTA, SENP3, SELENOT

Down in PC3 cells (18):
- CCNB1 (cyclin B1)
- HMMR (hyaluronan mediated motility receptor)
- CENPA (centromere protein A)
- DLGAP5 (DLG associated protein 5)
- SLC35F6 (solute carrier family 35 member F6)
- DEPDC1 (DEP domain containing 1)
- SRSF3 (serine and arginine rich splicing factor 3)
- APP (amyloid beta precursor protein)
- CCN2 (cellular communication network factor 2)
- HNRNPDL (heterogeneous nuclear ribonucleoprotein D like)
- AURKA (aurora kinase A)
- PSRC1 (proline and serine rich coiled-coil 1)
- TRA2A (transformer 2 alpha homolog)
- KIF20A (kinesin family member 20A)
- MCL1 (MCL1 apoptosis regulator, BCL2 family member)
- CENPE (centromere protein E)
- CDCA3 (cell division cycle associated 3)
- CCNA2 (cyclin A2)

Up in PC3 cells (5):
APH1A, DDIT4, HIRA, HNRNPD, TGM2
